Malotilate_NCI-H460
Homo sapiens, Harmonizome dataset Tahoe Therapeutics Tahoe 100M Perturbation Atlas

Malotilate perturbation in NCI-H460 cell line (Tahoe Therapeutics)

Set type: drug perturbation
Association: gene-drug perturbation associations by differential expression of gene following drug perturbation
Measurement: gene expression by RNA-seq

Increased expression (100):
- FN1 (fibronectin 1)
- MCL1 (MCL1 apoptosis regulator, BCL2 family member)
- IGFBP3 (insulin like growth factor binding protein 3)
- EEF2 (eukaryotic translation elongation factor 2)
- LOC112694756 (uncharaterized LOC112694756)
- RPL3 (ribosomal protein L3)
- SPTBN1 (spectrin beta, non-erythrocytic 1)
- TNFAIP3 (TNF alpha induced protein 3)
- ERRFI1 (ERBB receptor feedback inhibitor 1)
- FLNB (filamin B)
- STC1 (stanniocalcin 1)
- HSP90AB1 (heat shock protein 90 alpha family class B member 1)
- SET (SET nuclear proto-oncogene)
- MFF (mitochondrial fission factor)
- LIMCH1 (LIM and calponin homology domains 1)
- TGFBI (transforming growth factor beta induced)
- SLC2A3 (solute carrier family 2 member 3)
- VIM (vimentin)
- MSN (moesin)
- ITPRID2 (ITPR interacting domain containing 2)
- GRAMD1B (GRAM domain containing 1B)
- NDRG1 (N-myc downstream regulated 1)
- PRRC2C (proline rich coiled-coil 2C)
- GBE1 (1,4-alpha-glucan branching enzyme 1)
- TNIP1 (TNFAIP3 interacting protein 1)
- DYNC1H1 (dynein cytoplasmic 1 heavy chain 1)
- PYGL (glycogen phosphorylase L)
- TMX4 (thioredoxin related transmembrane protein 4)
- LAMC1 (laminin subunit gamma 1)
- SLC38A2 (solute carrier family 38 member 2)
- LDHA (lactate dehydrogenase A)
- TPI1 (triosephosphate isomerase 1)
- EZR (ezrin)
- PKM (pyruvate kinase M1/2)
- KTN1 (kinectin 1)
- NAMPT (nicotinamide phosphoribosyltransferase)
- INHBA (inhibin subunit beta A)
- CTSL (cathepsin L)
- EPB41L3 (erythrocyte membrane protein band 4.1 like 3)
- CD44 (CD44 molecule (IN blood group))
- LAMB1 (laminin subunit beta 1)
- BASP1 (brain abundant membrane attached signal protein 1)
- AKAP12 (A-kinase anchoring protein 12)
- IGF2BP3 (insulin like growth factor 2 mRNA binding protein 3)
- IL6 (interleukin 6)
- P4HA1 (prolyl 4-hydroxylase subunit alpha 1)
- APP (amyloid beta precursor protein)
- MYH9 (myosin heavy chain 9)
- BMERB1 (bMERB domain containing 1)
- MKI67 (marker of proliferation Ki-67)
- MYOF (myoferlin)
- SFTPA2 (surfactant protein A2)
- PABPC1 (poly(A) binding protein cytoplasmic 1)
- CCL5 (C-C motif chemokine ligand 5)
- TAF15 (TATA-box binding protein associated factor 15)
- ESYT2 (extended synaptotagmin 2)
- PPFIBP1 (PPFIB scaffold protein 1)
- ITGA2 (integrin subunit alpha 2)
- TPM3 (tropomyosin 3)
- ZC3H11A (zinc finger CCCH-type containing 11A)
- APLP2 (amyloid beta precursor like protein 2)
- PTPN12 (protein tyrosine phosphatase non-receptor type 12)
- PDGFA (platelet derived growth factor subunit A)
- ARRDC3 (arrestin domain containing 3)
- CD109 (CD109 molecule)
- TOP2A (DNA topoisomerase II alpha)
- EEF1A1 (eukaryotic translation elongation factor 1 alpha 1)
- HDLBP (high density lipoprotein binding protein)
- SCD (stearoyl-CoA desaturase)
- AVL9 (AVL9 cell migration associated)
- USP34 (ubiquitin specific peptidase 34)
- PPFIA4 (PPFI scaffold protein A4)
- RPS4X (ribosomal protein S4 X-linked)
- ENO1 (enolase 1)
- TOB1 (transducer of ERBB2, 1)
- NFE2L1 (NFE2 like bZIP transcription factor 1)
- PJA2 (praja ring finger ubiquitin ligase 2)
- GPRC5A (G protein-coupled receptor class C group 5 member A)
- KRT19 (keratin 19)
- RGS2 (regulator of G protein signaling 2)
- SUPT6H (SPT6 homolog, histone chaperone and transcription elongation factor)
- ELL2 (elongation factor for RNA polymerase II 2)
- IL1RAP (interleukin 1 receptor accessory protein)
- CSNK1A1 (casein kinase 1 alpha 1)
- NONO (non-POU domain containing octamer binding)
- AKAP13 (A-kinase anchoring protein 13)
- SLK (STE20 like kinase)
- SOX4 (SRY-box transcription factor 4)
- FLNA (filamin A)
- PRKAR1A (protein kinase cAMP-dependent type I regulatory subunit alpha)
- TBC1D8 (TBC1 domain family member 8)
- HLA-A (major histocompatibility complex, class I, A)
- EGR1 (early growth response 1)
- COPA (coat protein complex I subunit alpha)
- PGK1 (phosphoglycerate kinase 1)
- SLC16A6 (solute carrier family 16 member 6)
- SAMD4A (sterile alpha motif domain containing 4A)
- ITGA6 (integrin subunit alpha 6)
- HSPA8 (heat shock protein family A (Hsp70) member 8)
- PLAUR (plasminogen activator, urokinase receptor)

Decreased expression (100):
HSPA5 PDE4D FTL PDE3A CDH13 PDE10A DPP10 SPOCK1 NALF1 PLCB1 SMYD3 GAPDH ASPH TMSB10 RPS24 TXNRD1 PTMA PTPRM RPLP1 CYP1B1 NAP1L1 RPL19 RPLP0 MAML3 TPT1
SLC7A11 MDM2 RBM39 RPL23 ABL2 WDR43 NUFIP2 HSP90B1 EIF4A1 TNPO1 DST CACNA2D3 RPL35A S100A10 NEK7 USP3 NCKAP5 PSMD14 KDM3A TTC28 ZSWIM6 RPL26 RPS19 PUM2 RPL12
HNRNPH1 CADM2 RNF145 MKLN1 DHX9 RTN4 INTS6 RPL37A MARCHF6 OLA1 PRKN LSAMP AKR1C1 ADGRD1 RPLP2 RPL13A HNRNPA2B1 CMSS1 RPS25 IMMP2L ACTG1 DNAH14 PBX1 TRA2A TFPI2
IER3 IGF1R NPM1 VCL ZFAND3 NOP58 TAF1D RPS23 SSBP2 RPS27A LRPPRC GARS1 MEMO1 RAP1B CDH11 RPS13 RPS8 RPL34 ZNF207 PRDX1 ATP2B1 JMJD1C PDLIM5 PSD3 RHEB
